# PDE3A

Organism: Homo sapiens
Source: Enrichr library LINCS L1000 CRISPR KO Consensus Sigs
Set type: genes differentially expressed after knockdown, knockout, mutation or overexpression of the named gene
Resource: https://maayanlab.cloud/sigcom-lincs/#/Download

Up-regulated or higher (244):
PSPH, DACT1, CP, NID2, MS4A4A, KRT23, RABGGTB, DAAM1, CXCL9, SRP9, CAV2, MUC16, HTR3A, GINS1, AEBP1, GNPTAB, HLA-DQB1, LSM5, DCN, ENY2, RAPGEF5, LAMA4, GREM1, SPTSSA, COXFA4L2,
MME, HLA-DQA1, DLD, RPA3, CXCL10, FILIP1L, CLEC2B, TMEM14B, GUCY1A1, HEBP2, GULP1, WFDC2, EXT1, RDH14, HOXB2, ACADM, FGF13, COMMD8, CYP4B1, FZD6, BCAS2, PCCB, MS4A6A, ADIRF, DCPH1,
ALOX5, CASP4, RNASE6, TMEM165, SCNN1A, CCN2, RBP1, PLS3, BHMT2, ADD3, ZDHHC4, ASS1, SLC43A3, SFRP4, SLC38A1, AURKB, DUSP11, IFI16, SPC25, SHMT1, C7, PRKAR2B, TMEM45A, C1D, TES,
EIF5A, RARRES2, HSPB1, FAP, OXR1, MOXD1, SCGB1D2, CALML5, KHDRBS3, ARMCX1, MMADHC, CD93, HS2ST1, IL1R1, ANXA1, ITGA4, NVL, COL3A1, FLG, DHFR, IARS2, ERBB3, CD40, THY1, KRCC1,
HLA-DQB2, SRD5A1, MOB4, CEMIP, E2F8, ABCD3, EPHX1, HLA-DPA1, CHAC1, CITED2, NMU, SST, PLEKHM1, ARNT2, FASTKD3, LPAR6, KLK8, CPE, SNX7, S100A2, ZNF721, PLA2G4A, MAD2L1, DDT, MMP2,
CYB5A, CSTA, DPYD, CD46, KRT15, COL15A1, CCL20, SLC27A6, AP1S2, OSMR, DUSP1, ST6GALNAC5, CFH, CPM, HDAC9, TXNDC9, STS, DSE, THBS2, DEGS1, RNF139, KIF1A, SPRY1, NREP, PELO,
ESR1, HTR2B, CILP, ETFA, GTF2A2, NUDT15, FGL2, PIGP, HMGCS1, TMEM70, CXCL11, NMI, NOX4, COL1A2, SDHD, SERPINF1, IFT57, PXDN, MNAT1, VTCN1, IPO13, PBX3, GCH1, EVI2A, FCGR2B,
RRAGA, TMEM126B, ORC4, CCNC, MPZL2, CHIC2, PCP4, TBC1D9, HSPE1, GTPBP8, SLC34A2, STEAP1, SPON2, ADGRL2, TMPRSS3, TMEM230, MMP11, CFI, HOXD1, ARHGAP29, EBAG9, PSMA3, FCGR2C, ADGRG2, ESRP1,
CNIH4, COMP, RECK, ATP6V1B1, EPHA3, CCNG2, CHMP5, ASPN, CCN5, RPS4Y1, PLCXD1, EAPP, CAV1, LYN, TMEM123, PDGFRL, TAX1BP3, MMD, CLEC11A, CACYBP, LAMP5, SCGB2A1, ECM1, SLC38A2, RBM3,
DEFB1, FCGR2A, EAF2, COL6A2, APOC1, PELI1, MRPL13, SLCO3A1, BPHL, CST6, HSPA6, LSM8, LY96, TPRKB, SC5D, RMDN1, NDC80, CD9, DPY19L4

Down-regulated or lower (246):
A2M, ABCC3, ABCG2, ACE2, ADGRE5, ADO, AGR2, AGT, AKAP12, AKAP7, AKAP8, AKR1B10, AKR1C3, ALDH1A1, AMDHD2, AP2B1, APOD, AQP4, AREG, ASXL2, ATG9A, ATP6V1D, ATP8A1, ATP9A, BAMBI,
BASP1, BATF, BMP2, BRPF1, CA12, CA2, CACNA1D, CARMIL1, CASK, CCND1, CCND2, CCR7, CDC42EP4, CDH17, CEACAM5, CEACAM6, CH25H, CHKA, CHPT1, CHST7, CKB, CLCA1, CLCN3, CNOT4, COL4A5,
COL4A6, COPS7A, COQ8A, CPS1, CREB3L1, CRELD2, CXCL13, CXCL2, CXCL5, CYTL1, DAXX, DDX17, DHRS11, DIPK1A, DMBT1, DMD, DNMBP, DTNA, EGR2, ELF5, ERBB2, FAM222B, FAXDC2, FGFR3, FKBP11,
FMO2, FN1, FOSL1, FOXJ2, FUCA1, GALNT11, GDF15, GM2A, GNAS, GOLM1, GPM6A, GPR171, GRIA1, GRIA2, GRN, GRWD1, GSDME, GSTM3, HACD1, HDLBP, HEPH, HEY1, HK2, HMGCS2, HOMER1,
IKBKE, IL17RB, IL1RN, IL6ST, IRS2, JADE2, JMJD6, KCNJ16, KCTD7, KDM3A, KDM5A, KLF4, LAMC2, LAMP1, LGALS3, LGALS4, LPL, LPP, LRBA, LRP4, LRRN3, LTF, MACF1, MAF, MAGEB2,
MAN1C1, MAOB, MAP4K4, MARCKSL1, MED24, MEPCE, MKRN1, MMP12, MMP9, MSX1, MT1E, MT1F, MT1H, MT1HL1, MT1X, MT2A, MUC13, MUC5AC, MUC5B, MVP, MXI1, MXRA7, MYBPC1, NCAN, NDRG4,
NECAP1, NES, NOP2, NOP53, NPR3, NR3C2, NTRK2, ODAM, OLFM4, PBX1, PCOLCE2, PEG10, PER1, PHKA1, PI3, PIK3R1, PIM2, PIP5K1B, PLA2G5, PLCB3, PLCB4, PLCG1, PMPCA, PNMA1, PNMA2,
POSTN, PRKCA, PRKCZ, PROM1, PTCH1, PTX3, RALGDS, RETREG2, RNF128, RSAD1, RUNX3, RUVBL2, S100A10, S100P, SAT1, SEC14L1, SEC16A, SELL, SERPINA1, SERPINA3, SERPINI1, SETBP1, SF3B2, SFTPA2, SH3BP4,
SIDT2, SIRT3, SLC22A5, SLC26A3, SLC27A2, SLC4A4, SLC7A1, SMAD3, SMURF1, SNCA, SORBS3, SOX9, SPINK4, SPRR3, SPTLC2, SRC, ST8SIA1, SYNM, TACC2, TAPBP, TARP, TBL1X, TCAF1, TCN1, TENT5A,
TFF1, TFF3, TGFBI, TGM2, THOC2, TIMM22, TLE4, TM4SF1, TNIK, TPM2, TPP1, TRRAP, TSPAN8, TXLNA, USH1C, VEGFD, YLPM1, ZFP36L2, ZG16, ZNF711, ZYX
